Organism: Homo sapiens
Source: CM4AI KOLF21J CRISPRi Gene Perturbation Atlas, Harmonizome

Up-regulated genes (233):
AADACL4 ABCA8 ADAMTSL5 ADNP AGAP3 ALDH1A2 ALOX15 AMY1A ASB12 ASCL5 ASIC4 ATP13A5 ATXN1L AVPR2 BCL2A1 BNC2 BSND BTK C2orf78 C5AR2 C6orf118 C9 CACNA1B CAGE1 CAMK2A
CARNMT1 CATSPER3 CATSPERQ CCDC154 CCDC177 CCDC187 CCDC190 CCDC91 CD34 CD79A CELF6 CFAP61 CFHR3 CHIT1 CHRFAM7A CHRNA1 CHRNA6 CIDEB CIMAP1C CIMIP6 CLASRP CMTM5 CNTN6 CPED1 CPLX1
CPSF4L CRLS1 CRYBG2 CRYGB CSAG3 CSNK1A1L CXCL13 CXCL2 DDX4 DEFA5 DLK2 DLX2 DNAH12 DPRX DUOXA1 DYDC1 EDAR EMP1 F2 FABP4 FAM9B FETUB FGF18 FOXG1 FOXP2
FSAF1 GABRA4 GAD2 GALNT15 GALNT5 GBE1 GDA GLUD2 GNB5 GOLGA8N GPD1 GPR179 GPR61 GRK3 GSC2 H2AP H3C13 H4C14 HBM HHLA2 HIGD1C HS1BP3 HUS1B IL1R1 IL23R
IL31RA INHA INPP5B INSRR IQCF3 IRF8 ISLR IZUMO4 KCNC2 KCNJ16 KCNJ9 KCNS2 KLHL35 KLK3 LACC1 LAMB3 LAMP5 LCN1 LDHC LOC124900467 LOC124906010 LRIT3 LRRC43 LRRIQ1 LRRN3
LY86 MB MEGF9 METAP1 MMP12 MOB2 MORF4L2 MORN5 MRLN MROH2A MRPL14 MSX1 MT1B MYL5 MYO16 NCF1 NECAP1 NFE2 NLRP8 NMT1 NOTUM NPC1 NR2C2 NTRK2 NUP85
OOSP3 OR2A1 OR52K1 OR5B2 OTOF OTUD6A P2RX2 P2RY2 PCDHB11 PCDHGA2 PDE7B PDZD9 PGBDF PIGC PIH1D2 PITX1 PITX2 PKP4 PLAAT4 PLEKHG7 PPP1R27 PRRT4 PRSS36 PRTN3 PSMC1
PTH1R PTP4A1 RAMAC RASSF7 RBM4B REXO5 RFPL3 RHCG RMDN1 RNF183 RPP40 RRH RTN4R SCEL SCIN SCNN1G SCRT1 SEC24D SERPINB11 SEZ6L SIRT3 SLC17A6 SLC18A1 SLC22A16 SLC22A25
SLC25A1 SLC26A9 SLC6A7 SLC6A9 SMIM43 SPATA31H1 SPDYC SPDYE21 SPEF1 SPRR2A STARD6 TEAD4 TEX10 TGM1 TMEM121B TMEM156 TMPRSS15 TNFRSF14 TNFSF10 TNNI1 TPH1 TRIM55 TRIP13 TSEN34 TSPAN32
TUBA3D UROC1 WFDC9 WNT2B WNT3 WNT8B ZNF263 ZNHIT3

Silenced gene: DNM1
